# Bmal1 Liver Knockout ZT12 GSE70497

Organism: Mus musculus
Source: Enrichr library RNA-Seq Disease Gene and Drug Signatures from GEO
Set type: genes differentially expressed between conditions of a GEO RNA-seq study
Resource: http://www.ncbi.nlm.nih.gov/geo/

Up-regulated or higher (498):
9030619P08Rik, Shfl, Aadat, Abat, Abcb11, Acat3, Acnat2, Acox2, Acsl5, Acsm1, Acss2, Actb, Adh4, Adipor2, Agt, Agtr1a, Agxt, Agxt2, Ahsg, AI182371, Akr1a1, Akr1c20, Akr1c6, Akr1d1, Alb,
Aldh1a1, Aldh1a7, Aldh1l1, Aldh7a1, Aldh8a1, Aldh9a1, Amacr, Ambp, Amdhd1, Amt, Amy1, Ang, Angptl3, Anp32a, Aox3, Apcs, Apoa1, Apoa2, Apoc1, Apoc3, Apoc4, Apof, Apoh, Apol9a, Apon,
Aqp8, Aqp9, Asgr1, Asgr2, Atf5, Atg7, Avpr1a, Azgp1, B2m, Baat, BC004004, BC025446, BC029214, BC089597, Bhmt, Bhmt2, Bphl, Bsg, C130074G19Rik, C1qb, C3, C4bp, C8b, C8g, C9,
Cald1, Calm2, Calr, Camk1d, Caprin1, Cbs, Ccni, Cd164, Cd5l, Cd74, Cd81, Cdo1, Ceacam1, Ces1c, Ces1g, Ces2e, Ces3a, Cfhr2, Cfl1, Chka, Cideb, Cldn1, Cldn2, Clec4f, Clock,
Clpx, Cluh, Cmbl, Cmtm6, Col4a1, Comt, Copz1, Coq8a, Cp, Cpb2, Creg1, Crip2, Crot, Crp, Cs, Csrp3, Cth, Ctsl, Ctss, Cyb5a, Cyb5b, Cyp17a1, Cyp1a2, Cyp27a1, Cyp2a12,
Cyp2b9, Cyp2c29, Cyp2c37, Cyp2c40, Cyp2c50, Cyp2c54, Cyp2c55, Cyp2c67, Cyp2c68, Cyp2c69, Cyp2c70, Cyp2d9, Cyp2f2, Cyp2j5, Cyp2j6, Cyp3a16, Cyp3a25, Cyp3a41a, Cyp3a41b, Cyp3a44, Cyp4a10, Cyp4f14, Cyp51, Cyp7b1, Cyp8b1,
Dapk1, Dbi, Ddah1, Ddc, Dennd2b, Dhcr7, Dhrs3, Diaph1, Dmgdh, Dynll2, Echdc3, Eef1a1, Eef1b2, Eef1g, Eef2, Ehhadh, Ei24, Eif4b, Elovl3, Elovl5, Ephx1, Eps8l2, Etfdh, Ethe1, F2,
Fabp5, Fah, Fcna, Fdft1, Fdps, Fermt2, Fga, Fgb, Fgg, Fgl1, Fkbp4, Fpgs, Fth1, Gabarapl1, Gapdh, Gbp10, Gbp6, Gc, Gckr, Gclc, Ggct, Gjb1, Gldc, Glo1, Glud1,
Glul, Glyat, Gm10275, Gm10288, Gm15500, GM15662, Mtrnr2l7, Gm28438, Gm29216, Gm4952, Gm5641, Rps7-ps3, Gm7536, Gnmt, Gpd1, Gpld1, Grhpr, Gsta3, Gstm1, Gstm2, Gstm3, Gstm4, Gstm6, Gstm7, Gstt3,
Gstz1, Gulo, H2-Aa, H2-Ab1, H2-Eb1, H6pd, Haao, Habp2, Hacl1, Hdlbp, Hebp1, Hectd2, Hgd, Hjv, Hmgcs1, Hmgcs2, Hp, Hpx, Hsd17b2, Hsd3b3, Hsd3b5, Hsd3b7, Hsp90ab1, Hsp90b1, Hspa5,
Htatip2, Idi1, Ifitm3, Igfbp1, Igtp, Iigp1, Inf2, Insig2, Irgm1, Irgm2, Itih1, Itih2, Itih3, Itm2b, Kng1, Krt18, Krt8, Kynu, Lamp2, Lap3, Lars2, Lasp1, Lbp, Lcn2, Ldha,
Leap2, Lect2, Lgals9, Lipa, Lipc, Lonp2, Lpl, Lrp5, Lrtm1, Lsr, Lss, Ly6e, Ly6a, Lyz2, Manf, Mapkapk2, Mbl1, Mcfd2, Mdh1, Mgst1, Mmd2, Mocos, Mocs2, Mpeg1, Msmo1,
mt-Co2, mt-Nd2, Mug3-ps, Mug1, Mup10, Mup11, Mup12, Mup7, Mvd, Myo1b, Naca, Net1, Nipsnap1, Nit2, Nrn1, Nsdhl, Nsmf, Nt5e, Oat, Orm1, Orm2, Ormdl3, Osgin1, P4hb, Paqr9,
Pcbd1, Pdia3, Pdia4, Pdia6, Pglyrp2, Pid1, Pigr, Pitpnb, Plg, Plin2, Pm20d1, Pmvk, Pnkd, Pnp, Pnpla7, Pnrc1, Pomp, Pon1, Ppib, Ppp1ca, Ppp1r3c, Prdx1, Prkd3, Prlr, Psen2,
Psmd11, Pter, Ptms, Pttg1ip, Pxdc1, Pxmp4, Pygl, Qdpr, Qsox1, Rack1, Rad23b, Rarres1, Rarres2, Rdh11, Rdh7, Rgn, Rnase4, Rnf125, RP24-560O24, Rpl10-ps3, Rpl10a-ps1, Rpl11, Rpl13, Rpl13a, Rpl17,
Rpl19, Rpl21, Rpl23, Rpl23a, Rpl24, Rpl26, Rpl3, Rpl30, Rpl32, Rpl34, Rpl35a, Rpl36al, Rpl39, Rpl4, Rpl41, Rpl6, Rpl7, Rpl7a, Rpl9, Rplp0, Rplp1, Rpn2, Rps12, Rps12-ps3, Rps17,
Rps18, Rps2, Rps20, Rps23-ps1, Rps24, Rps25, Rps26, Rps27a, Rps29, Rps3, Rps3a1, Rps4x, Rps6-ps4, Rps7, Rps8, Rps9, Rpsa, Rrbp1, S100a10, Sc5d, Scarb1, Sco2, Scp2, Sdc2, Sdr42e1,
Sdr9c7, Sec14l2, Serpina10, Serpina12, Serpina1a, Serpina1b, Serpina1c, Serpina1d, Serpina1e, Serpina3k, Serpinc1, Serpind1, Serpinf1, Serpinf2, Sh3pxd2a, Shmt1, Sigmar1, Slc22a26, Slc22a30, Slc25a17, Mup1, Slc30a10, Slc34a2, Slc4a4, Slc6a13,
Slco1b2, Spcs2, Spp2, Sqle, Sqstm1, St3gal1, Stat1, Stom, Stra6l, Sult1e1, Sult2a2, Sult2a8, Sumo3, Suox, Tardbp, Tars1, Tbcel, Tex2, Tfpi2, Tgm2, Tgtp1, Tlcd2, Tm7sf2, Tmem176a, Tmem176b,
Tmsb4x, Tpt1, Tpt1-ps3, Trf, Trim2, Tsc22d1, Ttpa, Tuba1c, Tuba4a, Tubb2a, Tubb4b, Txn1, Tymp, Ubc, Ubqln1, Ubxn1, Ugt1a5, Ugt2b1, Ugt2b35, Ugt2b37, Ugt3a2, Vcp, Wfdc21

Down-regulated or lower (499):
Ass1, Xdh, Fmo5, Tkfc, Hsd17b13, Abcg5, Cpt1a, Epas1, Sardh, Ptprb, A1cf, Slc25a51, Ddi2, Igf1, Ahcy, Vdac1, Prox1, mt-Co3, Arl5a, Gpt2, Hsd17b4, Cyc1, Eci2, Gfra1, Ttr,
Man2a1, Klf15, Ugt2b5, Lrp4, Ptma, Dbp, Timp3, Hnf4a, Sds, Ech1, Slc25a23, Nherf1, Aass, Atp5f1a, Mup15, Pcyt2, Decr2, Srrm2, Dync1h1, C4b, Asl, Ddx3x, Bhlhe40, Dgat2, C1ra,
Acot3, Kyat3, Tdo2, Lrg1, Ogdh, mt-Nd6, Hc, Cxcl12, C2, Zbtb20, Col14a1, Atp5f1d, Son, Stard5, Cyp3a13, Acaa2, Fech, Me1, Slc17a2, Scd1, Fmo2, Rxra, Dpy19l1, Ncor2, Rapgef4,
Proc, Acadvl, Scarb2, Cyp2a4, Trp53inp2, Grina, Atl2, Tmt1a, Apoe, Ugt1a1, Mpc1, Dpyd, Hmgcr, Slc26a1, Srebf1, Insr, Afmid, Fn1, Vwa8, Pgrmc1, Ces2a, Fads1, Abca6, Nr1i2, Prodh2,
Lpin1, Nucks1, Dst, Eif4g2, Amfr, Sptbn1, Pck1, Amd1, Cfhr1, Sema4g, Sdhd, Alas1, Fasn, Smarca2, Dnaja1, Sdha, mt-Nd5, Il1r1, Herpud1, mt-Cytb, Erbin, Ipmk, Acot12, Slc25a39, Serpina6,
Slc25a15, Per2, Furin, Retsat, Atp5mc3, Tat, Ghr, Cfh, Slc12a4, G6pc1, Naa60, Hipk3, Por, Hectd1, Dio1, Chdh, Hsd11b1, Apob, Mia2, Zfp91, Iqgap2, Brd2, Azin1, Pklr, Keg1,
Abhd14b, mt-Co1, Pdxk, Pcsk6, Lpin2, Id3, Slc7a2, Fbxo31, Saa4, Tmed2, Mcm10, Etnk2, Selenbp2, Man1a, G0s2, Serpina3m, Gpcpd1, Sephs2, Aldh6a1, Fkbp5, Fcgrt, Gm8893, Anxa7, Hdgf, Ppp1r3b,
Mif, Ppp1r10, Fbp1, Nfic, Elovl6, Bckdha, Il6ra, Hsd17b11, Rida, Dbt, Slc2a2, Aplp2, Nampt, Kcnk5, F5, Mme, Ak3, Prpf8, C8a, Zfp106, Pim3, Aldh4a1, Miga1, Angptl4, Ak2,
Efhd2, Aacs, Ftl1, Dsg1c, Angptl8, Zbtb16, Hspb8, Atp1a1, Col27a1, Aco2, Slc16a7, Gne, Sod2, Uroc1, Slc25a5, Coq10b, Selenbp1, Grn, Brap, Uqcrc2, Nfix, Selenop, Serinc3, Mup19, Slc1a2,
Csad, Hspd1, Slco1a4, Chchd10, Pzp2, Id2, Mafg, mt-Nd4, Atp1b1, Cox4i1, Cyp3a11, Hamp, Saa1, Gck, H2-Q10, Tob1, Noct, Sdc4, Uox, Gstt2, Idh3b, Sec14l4, mt-Nd4l, Ivns1abp, Mafb,
Uqcrfs1, Atp13a3, Dnajc3, Cdv3, Ncoa4, Eno1, Reep6, Aldob, Lman2, Hoga1, Abcd3, Tspan4, Chd3, Slc25a13, mt-Atp8, Glyctk, Tmem106b, Abhd2, Mup16, Aldh2, Oaf, Serp1, Rsrp1, Sdhb, Mknk2,
Cfb, Lrrc58, Lrpprc, Hspa8, Rorc, Hsd17b6, Atp5pb, Adh1, Ndufs1, Ttc39c, Pex11a, Slc47a1, Gns, Bnip3, Ppp1r15b, Mat1a, Chd9, BC005537, Gm12671, Ephx2, Ak4, Srpra, Hadhb, Dhcr24, Gls2,
Phyh, Cyp2a5, Gm10359, Ca3, Esr1, Acaa1a, Acadl, Chd4, Ilrun, Acsm3, St3gal5, Mup3, Nucleolin, Serpina4-ps1, Chpt1, Nedd4, Sidt2, Cyp2e1, Serping1, Usp9x, Rab43, Fitm2, Sppl2a, Txndc5, Tmbim6,
Proz, Gys2, Pah, Gna12, Pik3r1, Abcc2, Etnppl, Idh1, Lpgat1, Abcc6, Mgll, Ptprd, Hpd, Sfxn1, Ubr4, Eif4ebp2, Rmnd5a, Acsm5, Hspa1b, Gda, Enpep, Thrsp, Papss2, Akr1c14, Arg1,
Gch1, Nadk, Dop1b, Pbld2, Atp5f1b, Hes6, Fh1, Ltbp4, Cyp4a14, Acaa1b, Clmn, Ubr2, Pde3b, Ranbp2, Slc10a1, Il6st, Gstp1, Fads2, Slc27a2, Suclg1, Cyp7a1, Akr1c19, Usp2, Fkbp8, Ivd,
Gcdh, Per1, Arhgef12, Hspa9, Acly, Entpd5, Gpat4, Ldlr, Errfi1, Sord, Slc25a47, Ces1d, Cyp2c23, Insig1, Upp2, Acox1, Bltp2, Cps1, Hpn, Abca1, Igfbp4, Suclg2, Oplah, Per3, Aldh3a2,
Ddx5, Abca8a, Mia3, Slc16a12, Apoc2, Deptor, Itih4, Cat, Slc40a1, Lman1, Tef, Uqcrc1, Rdh9, Tmed5, Inmt, Tmprss6, Chchd2, Hlf, Slc38a4, Ghitm, Prkaa2, Slc38a3, Ces1f, Odc1, Mup14,
Lrp1, Sf3b1, mt-Nd3, Ndrg2, Rbp4, Abcc3, Fabp1, Mtss1, Apoa5, Tfr2, Clu, Slc39a14, Egfr, Ndfip1, Ubr5, Creb3l3, Cnot12, Cyp4v3, Tmt1b, Lamp1, mt-Atp6, Homer2, Prodh, C1s1, Sqor,
Rhobtb1, Chp1, Igfbp2, Ugt2b34, Mup18, Klf13, Arhgef26, Mug2, Ptp4a1, Gde1, Mfsd2a, Elovl2, Anpep, Ces1e, Fmo1, Tsku, Marveld1, Itpr1, Nrep, Slc37a4, Epn1, Acsl1, Ddt, Ppara, Gpt,
Cebpa, Slc27a5, Nnmt, Slc25a10, Fgf1, Wbp1l, Epb41, Mup17, Tns1, Aspg, N4bp2l1, Plec, Eif4g1, Hadha, Gpx1, Ugt2a3, Ndufv1, Tsc22d3, Nat8f2, Acad11, Nr1d2, Pcx, Got1, Fam120a

Study: GSE70497
